CPC005 PC3 6H-bvt 948-10.0
Homo sapiens, Enrichr library LINCS L1000 Chem Pert

Set type: genes differentially expressed after treatment with a drug or compound
Resource: https://clue.io/

Up-regulated or higher (35):
- SLC5A6 (solute carrier family 5 member 6)
- FAM234B (family with sequence similarity 234 member B)
- DTL (denticleless E3 ubiquitin protein ligase adapter)
- CCND2 (cyclin D2)
- UBQLN2 (ubiquilin 2)
- ATXN10 (ataxin 10)
- DPF2 (double PHD fingers 2)
- NSG2 (neuronal vesicle trafficking associated 2)
- MAPKBP1 (mitogen-activated protein kinase binding protein 1)
- CENPS (centromere protein S)
- HMOX2 (heme oxygenase 2)
- APOE (apolipoprotein E)
- CLDN7 (claudin 7)
- KIF18B (kinesin family member 18B)
- APOC4 (apolipoprotein C4)
- ATF1 (activating transcription factor 1)
- ETF1 (eukaryotic translation termination factor 1)
- ABCA1 (ATP binding cassette subfamily A member 1)
- PTPRO (protein tyrosine phosphatase receptor type O)
- SMC1A (structural maintenance of chromosomes 1A)
- POLD4 (DNA polymerase delta 4, accessory subunit)
- DLEC1 (DLEC1 cilia and flagella associated protein)
- PTK2B (protein tyrosine kinase 2 beta)
- CEP72 (centrosomal protein 72)
- ARHGEF16 (Rho guanine nucleotide exchange factor 16)
- C11orf71 (chromosome 11 open reading frame 71)
- AP1S1 (adaptor related protein complex 1 subunit sigma 1)
- PRCP (prolylcarboxypeptidase)
- EDA (ectodysplasin A)
- UBE2C (ubiquitin conjugating enzyme E2 C)
- HNRNPH3 (heterogeneous nuclear ribonucleoprotein H3)
- NOS3 (nitric oxide synthase 3)
- CCDC59 (coiled-coil domain containing 59)
- BNC2 (basonuclin zinc finger protein 2)
- ADH5 (alcohol dehydrogenase 5 (class III), chi polypeptide)

Down-regulated or lower (39):
ALDOA, APRT, ARHGAP12, ARHGAP33, ARL3, ASB1, ATF4, ATP5MG, ATP6V0E1, BRD3OS, BTBD7, CDV3, CLEC1B, CLEC7A, COLGALT2, DAXX, DDX3X, DYNLT3, EIF5A, EPS8L2, FAM120A, FMO5, GABBR1, HAVCR1, HBB,
HNRNPH2, HROB, IFI44L, LSM14A, MAPKAPK2, MARS1, MYO1F, NR2E3, OXCT1, PVR, RBM6, SLC19A4P, STAT5B, TLCD3A
